BF-31-BY55_1uM
Homo sapiens, Harmonizome dataset NIBR DRUG-seq U2OS MoA Box Gene Expression Profiles

Dose=1uM, 5-[1-Fluoro-3-hydroxy-7-(5-hydroxy-4,4-dimethylpentyl)-naphthalen-2-yl]-1,1-dioxo-1,2,5-thiadiazolidin-3-one (Novartis, 17747296)

Link: https://pubchem.ncbi.nlm.nih.gov/compound/17747296
Set type: drug perturbation
Association: gene-drug perturbation associations by differential expression of gene following drug perturbation
Measurement: gene expression by RNA-seq

Increased expression (13):
- SERP1 (stress associated endoplasmic reticulum protein 1)
- PPDPF (pancreatic progenitor cell differentiation and proliferation factor)
- RPL31 (ribosomal protein L31)
- PGP (phosphoglycolate phosphatase)
- RPLP1 (ribosomal protein lateral stalk subunit P1)
- HSPB1 (heat shock protein family B (small) member 1)
- RHOG (ras homolog family member G)
- TUBB4B (tubulin beta 4B class IVb)
- ELOB (elongin B)
- PHPT1 (phosphohistidine phosphatase 1)
- PRRX2 (paired related homeobox 2)
- VAPA (VAMP associated protein A)
- TNNT1 (troponin T1, slow skeletal type)

Decreased expression (3):
- CNBD2 (cyclic nucleotide binding domain containing 2)
- BLMH (bleomycin hydrolase)
- TOP2B (DNA topoisomerase II beta)
